LJP005 BT20 3H-CP466722-10
Homo sapiens, Enrichr library LINCS L1000 Chem Pert

Set type: genes differentially expressed after treatment with a drug or compound
Resource: https://clue.io/

Up-regulated or higher (31):
ABHD4 ACLY ANXA5 ATF3 ATF4 BEX1 CADM1 CDKN1B CHAC1 CPE CXADR DDIT4 DUSP22 DUSP4 FGL1 GADD45A GAS7 GATA3 KHDC4 MAB21L2 MAFF MAPKAPK5 PMAIP1 SST SYBU
TCIM TF TFF3 TOB1 TSPAN8 TXNL4B

Down-regulated or lower (21):
- NR2F2 (nuclear receptor subfamily 2 group F member 2)
- VAMP8 (vesicle associated membrane protein 8)
- COL6A3 (collagen type VI alpha 3 chain)
- ID1 (inhibitor of DNA binding 1)
- ID3 (inhibitor of DNA binding 3)
- COL13A1 (collagen type XIII alpha 1 chain)
- TMEM100 (transmembrane protein 100)
- UBE2S (ubiquitin conjugating enzyme E2 S)
- MEPCE (methylphosphate capping enzyme)
- PLAC8 (placenta associated 8)
- LOXL2 (lysyl oxidase like 2)
- SLC16A3 (solute carrier family 16 member 3)
- ANPEP (alanyl aminopeptidase, membrane)
- CD14 (CD14 molecule)
- CPM (carboxypeptidase M)
- CLIC3 (CLIC family member 3)
- SFN (stratifin)
- EFEMP1 (EGF-like fibulin extracellular matrix protein 1)
- HSPA8 (heat shock protein family A (Hsp70) member 8)
- COL6A1 (collagen type VI alpha 1 chain)
- PAPSS2 (3'-phosphoadenosine 5'-phosphosulfate synthase 2)
